Names reference candidate gene, PMC6353192 (Table1)
Homo sapiens, Enrichr library Table Mining of CRISPR Studies

Study: PMC6353192
Set type: hits from tables of published CRISPR screens

Genes (15):
- ACTB (actin beta)
- AP3D1 (adaptor related protein complex 3 subunit delta 1)
- B2M (beta-2-microglobulin)
- CDC40 (cell division cycle 40)
- CSNK2A2 (casein kinase 2 alpha 2)
- FBXO38 (F-box protein 38)
- FBXW2 (F-box and WD repeat domain containing 2)
- GAPDH (glyceraldehyde-3-phosphate dehydrogenase)
- HPRT1 (hypoxanthine phosphoribosyltransferase 1)
- HTATSF1 (HIV-1 Tat specific factor 1)
- MON2 (MON2 regulator of endosome-to-Golgi trafficking)
- PAK1IP1 (PAK1 interacting protein 1)
- RPL13A (ribosomal protein L13a)
- SDHA (succinate dehydrogenase complex flavoprotein subunit A)
- ZFP91 (ZFP91 zinc finger protein, atypical E3 ubiquitin ligase)
